Organism: Homo sapiens
Source: Enrichr library Disease Perturbations from GEO
Set type: genes differentially expressed in disease samples or models against controls
Resource: http://www.ncbi.nlm.nih.gov/geo/

Up-regulated or higher (292):
MYOM2, UNC13B, IGF1, PDGFC, NACA, CAPN3, CACNG1, SNX3, CAP2, USP47, HBA1, LUM, NOP53, RPS26, ITGAV, VAPA, MXRA7, H3-3B, RPS21, RNF115, COPS4, PYGM, ACTC1, DDAH1, TNNT3,
PKD1P1, PDZRN3, HSPB8, RPS13, EEF1B2, DUSP10, RBM39, HBB, GAMT, PDLIM3, NDUFC1, APOBEC2, DCN, HNRNPA1P10, ATP2A1, MYL5, AGL, CST3, HSPB7, COL15A1, DCAF6, SLC38A2, CUTC, RBFOX1, EIF3L,
TNNI1, TSPAN3, NPIPA1, MYL11, MFAP5, FSTL1, SRPK3, MAPK6, CTNNAL1, NFKBIA, SACS, AKR1C2, TTN, MORF4L1, CASQ2, PCNP, MMADHC, COX6C, MYBPC2, KPNA3, TMA7, RPL7A, USP6, SEPTIN2, FBXO3,
NAA50, OSBPL1A, LINC00312, ZEB1, DNAJB4, OAT, PCBP1, CNBP, UBE2E1, SGK1, DLK1, MYL6B, SERINC1, EHBP1L1, RPL18AP3, CASQ1, SYNC, COL1A2, NBPF15, RPS15A, FILIP1L, NEDD4, MYH4, PPP1R3C, RHOA,
RPL35, TPM1, RPL21, RPS18, SELENOP, PRMT1, MAFB, ITM2B, PNISR, LIMCH1, PSMB5, PJA2, MYOZ1, TOB1, KLHDC2, GSTM1, ATP5IF1, IGFBP6, RPLP1, RPS19, TOMM7, NDRG2, FXR1, ZC3H11A, BHLHE41,
RPS4X, RPS20, RTN4, GSN, DLD, RBFOX2, STARD7, FHL2, RPS27A, ACTN3, REEP5, NEK7, GPD1, BTBD1, RPS17, TMT1A, PDLIM7, PPP3CA, FHL3, PCM1, BCL6, MYH1, GAPDH, ART3, S100A4,
HSPB1, SYNM, DEK, SARAF, RPL18, NUCLEOLIN, PDP1, ADIRF, PTGES3, MYBPH, KTN1, CFD, MB, RBBP7, RRAGD, APOD, CXCL14, TRDN, RPL27, ERBIN, RPL13A, SYNE2, SYNPO2L, PFN2, UTP11,
RPS27L, TPT1, ANK1, NBPF10, G0S2, ST13, ARL6IP5, KLHL41, CAND2, VBP1, RPL36A, NEB, LUC7L3, ANOS1, LDHA, COL3A1, RTN2, CAB39, CDC42, SUCLA2, PFDN5, EEF1A1, HSPA2, MYOT, MYOZ2,
MYOM1, HNRNPA2B1, KIF1B, ZNF91, NOTCH2NLA, FKBP3, LDB3, TRMT112, HMGB1, TUBA4A, UBE2E3, TTC3, NPM1, LOC653513, ABLIM1, USO1, FBP2, MORF4L2, ZNF638, RPL22, H3P6, NIBAN1, LGALS1, RPL24, TFRC,
ABCA8, RHOBTB1, PNRC2, SRSF5, RETREG1, HMGN3, NSA2, FEZ2, PGM1, MYBPC1, RPL7, STBD1, AKR1C1, PSMC1, CILP, CIRBP, CA3, CALM1, PPP1R3A, PPP2R3A, CLIC5, GOLGA8H, SLN, CALM2, XIST,
GOLGA4, NR1D2, HSPB3, BIN1, RASA4CP, DDX5, PLN, EEF1A1P9, ADI1, EIF3G, CLEC3B, ATF1, TMEM47, CACNB1, RPS27, PSMC2, MBNL1, APIP, TMOD1, EIF3E, SEPTIN7, PRKAR1A, RPL34, WWP1, DUSP1,
MEF2C, CSDE1, RPL17, PTGDS, IGFBP5, UQCRB, RCAN2, BTF3, RPS8, MATR3, GSTM2, FOS, GOLGA8B, PVALB, DDX17, FN1, DDX1

Down-regulated or lower (308):
WBP1L, MDH2, ENO3, CSRP3, NDUFB5, RPL10A, GYG1, EIF3K, C19orf53, IMP4, MT1HL1, MRPL33, SLC25A11, HADHB, PDK2, CCL2, PMP22, MT1G, HSPA5, UQCRFS1, RPS9, RPS16, MT2A, HSPB6, ISCU,
BAG1, BAG3, S100A10, SLC38A1, RPL37A, NDUFV1, MAP1LC3B, NDUFA8, POLR2J, TMSB10, COX8A, HIGD1A, FAM13A, IFRD2, TMEM100, KLF10, MLYCD, LAPTM4B, UBB, HMOX1, ACTB, UQCRC2, GHITM, MYC, HLA-DRB1,
CD93, NDUFS3, NNMT, PPIF, NDUFB2, STAT3, ANKRD2, ARF1, RAMP1, COX7A2, ADIPOR2, FTH1, ENO1, GOT1, COQ9, PPA2, TSC22D1, MYH2, OPTN, SUCLG1, EIF3I, MT1E, RPL11, DEPTOR, SOD2,
MYL3, PDLIM1, TIMP1, FABP3, DBNDD2, GPD1L, DUSP3, GYS1, TMSB4X, NDUFS8, SNRPD2, UBC, SLC25A3, MPC1, TST, NME1-NME2, NDUFS1, RPS5, PGAM2, DLST, ACTA1, EEF2, NDUFA1, ATP1B1, NAMPT,
NDUFA7, TPI1, CD14, DGCR6L, COX6B1, RPL29, PFKM, MKNK2, GADD45A, SDHAP1, SLC25A20, ATP5F1C, QARS, MRPL15, TUBA1C, TNNC2, HCFC1R1, ENDOG, UCP3, IFITM1, PSMA7, PFKFB3, SDHA, SLC25A4, U2AF1,
PSMD8, YBX3, B2M, CKM, GSTO1, ANGPTL2, ATP5F1B, CYB5R1, RETSAT, ALDOA, RPS24, HSD17B10, NDUFAB1, PDE4B, LOC100505584, UQCRQ, ATP5PD, ARAF, ZBTB16, ECI2, TSC22D3, A2M, CHCHD3, TPM2, TMEM70,
NDUFS7, MT1F, PABPC4, TIMM8B, ATP5PO, TUBA1B, RPSA, RPL32, NGRN, AOPEP, MDH1, FHL1, NDUFS2, ATP5PF, PPA1, CD59, NFE2L1, NMRK2, PSMB3, CTSL, GLRX, ANXA2, RPS4Y1, TUBB, CXCL10,
MYH7, SMPX, PTPRO, TMEM258, COX6A2, ZIC1, COX7A1, MT1H, MYL2, CS, IFITM2, ECH1, RPS6, MYH6, NDUFA13, LAMTOR5, GLUL, SLC2A5, CAV1, PKM, CKMT2, SLC19A2, COX4I1, DRG1, RPS14,
GABARAP, CFL1, NRAP, GTF3A, ACAT1, MT1X, ATP5F1A, SERPINF1, HIGD2A, PDHB, IDH2, VDAC1, SNTA1, FTH1P5, TNNI2, UQCRH, RPL13AP6, JTB, CEBPD, ACTN2, ATP5MC3, SLC39A14, ACSL1, PHB2, HADHA,
SAR1B, TPPP3, MYL12B, ETFA, CD63, BSG, UCP2, SGCG, COX5B, CYC1, LPL, IFITM3, NFIL3, ATP5MC1, NDUFV2, CHMP1B, RPS2, RPS11, NDUFA9, RPL9, UQCR10, PLA2G2A, GPI, BTG1, BTG2,
ATP6V1E1, NDUFA10, COX5A, MFN2, ETFB, GPX3, ATP1A2, COL4A2, ATP5PB, RPLP0, UGP2, SLC25A12, RPL8, FTL, EIF4A1, VDAC2, RPL10, KLHL21, DOK5, ZFAND5, ATRAID, HLA-C, HSPA8, GATD3, NDUFB11,
PDK4, RRAD, PHYH, CHCHD2, IMMT, PREB, UBE2D3, COX7B, SIRT2, LMCD1, CEBPB, SNU13, DYNLRB1, PSME2, IGFBP3, PTTG1IP, CYCS, ACADVL, WSB2, HLA-DRB5, TXNIP, AQP1, PKIG, COL4A1, ALDH2,
UQCRC1, OPHN1, TNNC1, GNG5, MYF6, GOT2, LDHB, BZW2

Set: cerebral palsy DOID-1969 human GSE11686 sample 913
Study: GSE11686
